# PRXL2A

Organism: Homo sapiens
Source: CM4AI KOLF21J CRISPRi Gene Perturbation Atlas, Harmonizome

Up-regulated genes (262):
LY6G6C, ADTRP, ABCA13, MLN, GPR75, ZDHHC5, SLC5A8, CIBAR2, SNRPA1, TMPRSS3, SLC6A12, SLMAP, SP5, GPR150, ABCC11, GATA5, TSNAXIP1, GPR6, TMEM164, RAPSN, GOLGA8M, CDC20B, PFN4, C2CD4C, KCNE4,
OXER1, ADIRF, GPI, ARHGAP36, OR4D9, ACHE, SLC51B, H2BC3, UTS2R, KLF1, HMGCLL1, LRRN4, MMP19, DRD3, MUSK, IGFL3, ZBED5, AQP5, OR2AT4, MR1, TWIST1, LST1, ANKRD22, SYNPO2L, LY6G5C,
EPHA10, GRP, HYAL3, TIMM8B, GALNT8, FGR, MBLAC1, IGSF22, BTN1A1, PDCD1, CD109, HMGB4, PF4V1, CALR3, DMBX1, TMOD4, CSNK1G2, DRP2, LRRC37A2, CEND1, COL5A3, ZNF441, KIAA0319, GCM1, MUC5B,
BMP2, RPLP0, SFMBT2, MUCL3, CLTA, GAL3ST2, PELO, ARMC12, IRAG2, RSPH4A, SERPINA11, TXNDC5, COX7B2, ZNF703, SLC10A4, STYXL2, SON, ADAM29, ALG10B, GFRAL, ALOX15B, PRPH2, C1orf94, PSMD4, POSTN,
OR2L2, ACTL10, A4GNT, EPS8L1, CALML5, KBTBD13, OR9Q1, ALX1, ZNF500, PRH2, SLC26A1, DUOX2, CSF1R, RNF113B, C1orf146, ZDBF2, PHAF1, ANXA2R, TRPM1, SCGB1A1, KRABD2, TUBG1, PCDHGB2, HAPSTR2, LRRC71,
SPDEF, KLK5, KLK11, KRCC1, ELAVL4, GPRC5D, ALX3, PLA2G2F, NAA60, LRRC31, IL3RA, EGFLAM, CBY2, RBKS, PCDH9, TMEM250, GRAMD2A, HES3, ATP9A, MOB4, SOX17, KLHL6, GRK4, RSPO1, APOA1,
PAPOLB, ANGPTL8, CTNNA1, GPR55, PIWIL3, ITGB7, PADI1, MT1G, DRD1, PCDHB14, ABHD15, ZFP92, BSND, GPR149, COL26A1, F2, HIBCH, B3GNT3, NME5, ACSM4, SRD5A2, TENM4, L1TD1, TMEM71, ZBTB49,
CYS1, IDH3G, TBX10, GRK1, PRR22, BCL2A1, GBX2, PHOSPHO2-KLHL23, METTL21C, TTLL4, CCDC146, CD200R1, PROC, HTR3C, TSPAN32, SLA2, ADHFE1, SIGLEC15, TRPV2, CEACAM21, GJB3, H2BC4, HDGFL2, AMH, SYNGAP1,
NPAP1, BTBD3, PRB3, NT5DC1, GSC2, CACNG1, RDH16, C7, P2RX7, SMIM32, TBC1D28, FAM47A, PGLYRP3, CPHXL, ANXA9, GAB4, SYCP2, PNLIPRP3, RGS9, WARS1, RNF225, ABRA, BTNL8, GAS7, ISM2,
PROZ, GPR22, NOD2, FMR1NB, CGB7, TMEM190, HES4, MUC17, TLR3, CCER2, CXCL16, PARP3, RPA4, NUP54, CFAP73, PRAP1, CES4A, TMEM217, ARHGDIG, TMEM212, CX3CL1, GPR101, POTEF, SLX1A, GNAT1,
CDH12, WFDC13, CMKLR1, MOGAT3, CHCT1, TAF1L, CHRNG, PMP22, OLAH, ITGA11, RALGDS, SLC44A3
